Organism: Homo sapiens
Source: Harmonizome dataset Carcinogenome Chemical Perturbation Carcinogenicity Signatures
Set type: small molecule perturbation
Association: gene-small molecule perturbation associations by differential expression of gene following small molecule perturbation
Measurement: gene expression by L1000 assay

Increased expression (20):
ABCC5, TIAM1, PPP1R13B, SFTPB, MAP7, NUDT9, P4HTM, CDPF1, RRS1, TBC1D31, PRR15L, KCNK1, POLE2, DUSP11, MAP3K4, DIPK1A, LPAR2, ZIC1, PPARG, CXCL2

Decreased expression (20):
PCNA LDHD PKIG THAP11 DSG2 KDM3A ST6GALNAC2 MTA1 IARS2 HERPUD1 LAP3 NGRN MAPK13 TRIB3 VDAC1 DNAJA3 CAB39 EGF FGFR4 FBXL12

Gene set: CRCGN014_HEPG2_24H:G15
(2's,6r,7r,z)-7-hydroxy-3',6,7,14-tetramethyl-2,9-dioxa-14-azaspiro[bicyclo[9.5.1]heptadec[11]ene-4,2'-oxirane]-3,8,17-trione 19.93 um perturbation at 24 h in HEPG2 (Carcinogenome)
